# BD-49-MD69_0.1uM (part 1 of 2)

Organism: Homo sapiens
Source: Harmonizome dataset NIBR DRUG-seq U2OS MoA Box Gene Expression Profiles
Set type: drug perturbation
Association: gene-drug perturbation associations by differential expression of gene following drug perturbation
Measurement: gene expression by RNA-seq

Dose=0.1uM, Cgp-60474, CDK2 Inhibitors;Protein Kinase C (PKC) Inhibitors;CDK1 Inhibitors targeting CDK1, CDK2 (Novartis, 644215)

Increased expression (685):
TMEM119, MYCT1, DRC7, MUC2, RPLP2, RPLP1, TMSB10, BCL2L1, EPHA2, OST4, CYP4F3, COTL1, CDPF1, TMA7, PRR18, LCE1C, RPLP0, FKBP1A, RPS21, TNF, ESM1, RPL37, EGR4, NME1-NME2, CXCL8,
RPL12, RRAD, PARD6G, UBA52, PIM3, IRF2BP2, NBEAL1, IRAK1, RPS2, FOSL1, ELOB, TAGLN, HMOX1, RPL38, TIMP1, CSF3, FTH1, MAFF, PPP1R15A, S100A10, DUSP14, DCDC2C, NFKBIA, DGUOK, RPL32,
FRMD6, CCL3, MYL12B, RPS20, CXCL3, CTTN, SLC25A39, BCL2A1, C5orf46, ATG12, CCL4L2, ARC, MAP2K3, MLC1, TAF10, EGR1, NFKB1, UNCX, SF3B6, PPP1R14B, PSMD2, ZNF571, PTAFR, VIPR2, FOS,
PMEPA1, PSMD7, ATP5F1E, ID1, RPL41, RPS11, KRTAP2-3, YKT6, RBM4, RPS28, PRKAB1, APOE, GAST, PHC2, AREG, YTHDF2, LCE1E, CCL4, RPL22, BLCAP, ZFP36L1, SESN2, KCNJ12, FTL, BCL10,
PPP3CA, EFNB1, C12orf75, RANBP1, TMBIM6, COX6B1, COMT, GADD45A, HRAS, SDC4, SNAPC1, CDCA5, CSRNP1, MIMS1, POLR2L, BTG2, SLC75A1, RPL39, SNRNP27, MDK, TRIM26, ARPC1B, PHLDA2, SDCBP2, RPS15,
RPS24, MIDN, PMAIP1, LCE1B, SUSD6, G0S2, COLEC12, RPS29, SEMA7A, BEST1, SERPINA6, CEBPB, KLRC2, UBL5, CDC37, ATP5MG, MAP7D2, TMEM225B, ZFP82, CCL3L1, GNAS, HNRNPC, TMED2, DUSP5, ZNF420,
RNF4, RNF114, CSNK2B, ZCCHC3, RPL35A, KRT6A, PLEC, DDOST, MYL9, HUS1B, RPL9, AHCYL1, MDH2, RPL35, MAFG, ZDHHC8, NR0B1, COL4A2, CD79A, SETX, SH3BGRL3, ATOX1, PPP1R18, KLF6, GDF15,
FRG2C, DPYSL4, ZNF598, SEC61A1, RPS19, LAMP1, GCNA, OAZ1, LAPTM5, OSER1, B4GALT2, ISG20, NR4A1, UBOX5, TMEM248, ARHGAP22, ACTA2, ABL2, CELF1, GUK1, NOP16, ZNF554, S100A11, P4HB, LHX3,
MMP9, ZNF582, UQCRQ, INAFM2, NLRP3, ZFP36, CSTB, EVA1A, MXRA7, PDLIM4, BTG1, PLXNB2, GRPEL1, GPC1, C11orf68, UQCRH, AXL, ZNF697, CD59, TOR4A, CALM3, TRIAP1, COL6A1, AEN, PRDX5,
C1orf162, LIMK2, SSR4, FHL2, SF3B4, YRDC, RNASEK, MSMO1, BCL7C, SMTN, ROMO1, S100A6, SERTAD1, TXNDC5, SERPINB2, FRS2, PABPC1, SELENOW, HDAC9, TGFBRAP1, TGM2, EEF1B2, RPS12, E2F7, ARPP19,
XAGE1A, ERVW-1, PCDH7, TMED9, ITPRIP, ZNF778, B2M, PTPRR, PARD6B, KCNH8, CST3, ZNF404, RPL36, GPR87, CHIC2, ZNF28, COX6A1, COPS9, SLC25A22, FBXW7, FBXO5, IL1A, ELOC, FZD8, KLHL21,
ZMAT3, C11orf91, NAA30, GRHL3, GAS6, GPAA1, ATP6V0E1, VSTM1, IER2, CLN8, OSTC, S100A9, HBA2, COX6C, GAPDH, PDGFA, SELENOH, COX8A, SPATA2, SESN1, ISCU, MYL6, CHST7, CSGALNACT2, MYL6B,
CSF2, UCN, LRATD2, MGME1, C11orf24, ERRFI1, YBX1, ATRAID, TFDP1, EIF2B2, MYC, TRIB1, ARHGAP9, RPL27, HMGA1, SPSB1, CCM2L, ZNF580, CCNT2, ETV3, MLEC, OPN3, ZNF529, E2F3, CGRRF1,
DUS1L, WWC3, ITGB5, SERF2, DUSP2, ITGB1, GREB1, EHD1, EAF1, DMKN, NRIP1, CD151, CAVIN1, SIPA1L3, BRK1, C19orf33, RPL18A, LAMB3, YBX3, PRKAB2, CCDC92, TRIML2, BOLA3, PXDN, COX7A2L,
HLA-B, PRKD2, RAD51C, RHOA, ELFN1, C8orf33, CAPN15, NFKBIZ, CADM4, WDR45B, SLC30A1, MICA, PFN1, NCBP2AS2, NDUFAF8, CORO1C, TPGS2, OGFR, RHOG, BHLHE40, STMP1, ZDHHC2, SCAF4, TINAGL1, ACTN4,
NEDD4L, VCX2, SRSF11, CHAMP1, ZNF211, ZC3H11A, ARL5B, BAG5, ARIH2, CREB5, QSOX1, PROSER2, NENF, VGF, MTPN, BLOC1S2, ADPRHL1, SH3BP4, RPS27, EMC10, GLIPR1, FOSB, NOCT, TENT5A, ZFAND3,
UTP23, PTPRK, PPIB, RPL36A-HNRNPH2, ZNF350, BIRC2, SH3GLB2, ZNFX1, PLAUR, TSC22D4, ZNF263, NPC2, MOCS3, KANK3, PHLDB3, ATP5MF, SELENOS, ITGA2, SPANXB1, MTG2, TRIM36, CD63, ZNF317, PCNP, TMEM147,
PLAC9, PTPRN, ZSCAN4, IER5, FST, PAGE2, SACK1H, PLEKHB2, TAB3, CTSB, DCAF10, ZBTB34, FKBP1C, FUCA1, KIF21A, CCND1, FJX1, ZNF787, BTN3A3, ZNF524, GLTP, RPS27A, ZNF850, MFGE8, ARFGAP1,
APRT, ZSWIM4, LTB, INPP1, FNDC7, MIA, PCSK7, MYL12A, TP53I3, CATSPERG, UQCRFS1, GAL3ST1, RNMT, IL32, CALB2, TNPO2, RIC8A, SLC25A44, APLP2, NIBAN2, ADM, NDUFA13, WSB2, SOCS1, MINDY1,
GPR137B, COX7C, ZNF761, ZNF667, CNN2, COA8, EID2B, SNIP1, RNASEH2A, RIN3, RBM38, CANX, FAT1, LINC02762, POM121, SBSN, DUSP8, NECTIN4, CFH, WDR37, TMEM115, BZW1, PER1, FAU, SAA2,
PRDX1, PPP2R1A, TRA2B, TAF3, RPS25, MYT1, UFM1, SART3, BAAT, CEP95, TMED7-TICAM2, SLC38A1, PML, IL17B, CD44, PTPRE, ZNF669, ATP5ME, CYP4F2, TAF9B, OCIAD2, ZNF337, MDGA1, PGK1, SYCE1L,
MXD1, PRTFDC1, SOCS4, SEC61G, CDC42EP2, KLHL28, ETS1, AKIRIN2, NDUFA3, SPTLC1, RPS13, CAPZB, PTTG1IP, PCSK1N, EGR2, RPSA, TIMM17A, BFAR, SPANXA2, ATP5MC1, BRD1, RAB1A, PANK2, CMBL, LARP6,
TMEM243, FBXO22, ARPC4-TTLL3, ST3GAL1, ARHGAP23, METRN, MAPRE1, CHCHD2, ARFRP1, RPL23A, MEF2D, ZFP30, SCARA3, EMD, KPNA6, NUTF2, FLNA, CYB5R3, C3orf52, GJB3, PER2, MUC5AC, KHDC4, RFX7, ZIK1,
RASGEF1C, AOX1, WDR1, PEA15, MZT2B, MZT2A, KDELR2, NECTIN3, SLC25A37, SERPINE1, TMEM54, KLF5, MGAT4B, TICAM1, SNTB2, GPNMB, SCML1, CHD3, WNK4, ARHGDIA, RPL27A, TSKU, KIFC3, TNFAIP3, KDM5B,
VTI1B, RPS9, USP36, SOWAHC, PRELID1, EMC6, TMEM107, CFAP58, LIF, DDX41, DIDO1, ZNF574, UQCR11, HYOU1, ANKRD44, TXN2, ARGLU1, COBLL1, CSAG3, FOXF2, PPP4C, ITGA3, PSPN, RSL24D1, SERPINE2,
FXYD5, EIF3C, ZNF800, WAC, TUFT1, MBOAT7, GADD45B, ZNF425, CETN2, ZNF121, ZKSCAN1, CD99, VAT1, ZNF174, KCNMA1, IGFBP7, EPN1, FAM43A, RESF1, PTMS, ATG16L1, AP3S1, MAD2L1BP, M6PR, CD274,
ANOS1, FAT3, NME2, LGALS8, COPS2, ITPK1, SARNP, TPP2, YTHDF1, NTNG2, MTA2, COX7B, FASTKD3, TXLNG, AMIGO2, IFITM2, STAC, DYRK3, UBXN11, SURF6, FLII, NPPB, MAP1LC3B, FRG2, GNB2,
NDUFV1, ZNF566, MED26, CAPNS1, MYL2, MGAT5B, SPARC, ZNF550, TRAF4, RBM15

Decreased expression (3444):
PIF1, JPT1, NDUFS2, MAGEF1, CDCA3, NCAPD2, KIF2C, SWI5, PDXK, DHRS2, POLA2, CCNB2, PARP2, RRM2, PAF1, PRAME, PSRC1, LSM10, HJURP, DNAJC9, TPM1, NASP, TOP2A, UBE2I, TUBA1C,
LCMT1, NNMT, KIF20A, SMARCB1, CDC20, TBC1D7, DNAJA1, TUBB4B, SRSF3, ARHGEF40, KRT80, HNRNPD, CBX2, CENPF, MRPL14, DYNLL1, RRP36, CDC16, ANP32B, MT1E, UBE2C, HSPA8, IMPDH2, TUBB, CSE1L,
AURKB, NAP1L4, MCM3, PLEKHJ1, CALM2, MRPL46, CYTH3, CDKN3, DTYMK, MAGED1, RBMX, ACOT1, CDCA2, ESPL1, CDK5RAP1, MRPS7, SDR39U1, TSC22D1, ACOD1, NT5C, CTDSPL, MCRS1, XPO1, BMP4, NUBP2,
LDHA, NDUFS3, MRPS26, GINS4, PABPC1L, UGP2, UBAP2L, LRRC20, MELK, MED19, MRPL9, MRPL58, CYBC1, BCAT2, AHSA1, EIF4E2, RCCD1, PSMG4, RNF138, COQ9, IFT22, CCNB1, KPNA2, SREBF1, SMG9,
HNRNPDL, PTCD3, C19orf81, BUB1B, CRYAB, OSBPL10, GINS2, GTPBP3, IL18, PFDN1, CDC6, DIPK1B, RAD51, MRPL57, MAVS, SMIM12, LRRFIP2, KIF4A, PDK2, FAM50A, DNAJB12, RAB3GAP1, ZNF32, SUV39H1, ARMCX2,
SS18, CENPM, USP5, FANCA, MAP7D1, MSRB1, ENDOG, SPAG5, FANCG, APEX1, RABIF, MKS1, VTA1, TMEM53, NSUN5, NSFL1C, JADE1, HIRIP3, ATP1B1, INTS10, TACC3, SYNPO, CCDC32, GGA3, NDRG3,
MED8, ZFYVE19, DPH5, TUBA3C, UQCC2, ARL4C, PXMP2, CCT2, RCC1, HENMT1, HNRNPLL, MCAM, BRD3OS, SNUPN, TMEM37, MCM6, TAF11, GSDMD, FHOD1, MRPS11, SRSF7, RAB34, PPP1CC, ARHGEF39, COA3,
MOGS, CCDC102A, CKAP2L, SMAD3, KIF22, GPT2, VDAC3, YDJC, NOTCH2NLC, GTPBP2, FZD2, CSNK2A2, PSMD9, TMEM214, DLGAP5, RNF220, KIF11, TTF2, IMPDH1, AURKA, MALSU1, SPC25, ZNF346, TNIP2, PPIE,
MEA1, PNMA1, CTPS1, PDHB, MKRN2, KNSTRN, TUBG1, PQBP1, USP7, CCDC167, MAPK14, MKI67, NR2F6, CAMK2G, PDLIM1, TGFB1I1, NCKIPSD, CREB3L1, MAP3K4, ROCK2, UACA, SRI, ACOT2, SUPT20H, METTL1,
FAHD2A, ZCCHC17, SPSB2, RBM8A, NBPF1, SAMM50, SMCHD1, MYEOV, NUDT2, SPAG7, ZW10, EFNA4, EIF1, RTN4R, MRPS5, SERPINB6, PPP1R26, SNRPG, TRO, CYTH1, TRIOBP, SLC26A6, SPECC1L, SYT17, TNS1,
CSNK1E, GPKOW, CNOT1, SRSF2, LUC7L, TUBB2B, BRAT1, RPP25L, HSD17B10, LMCD1, MARCKSL1, POLR1E, MTG1, RELL1, EIF2B4, MRPS6, STARD7, THOP1, PSMB5, KAT5, POMGNT2, NAT14, SNX2, NFRKB, KTN1,
MOV10, NME6, RECQL5, HMGB2, EZHIP, HSPA1A, MCM3AP, CARHSP1, ELP6, POMZP3, SALL2, METTL17, CCDC34, MCM4, DPP3, C14orf119, COPB1, HAUS8, UBE2T, SF3B5, N4BP1, YEATS2, ISCA1, UTP18, PDCD6IP,
FTSJ3, DNAJC11, BRF2, TRIM16, SSRP1, LOXL4, PPP2R5D, WDR33, SH3BP5, PCIF1, NCAPH, JRK, ATN1, NTMT1, RPP21, SNAPIN, TBC1D24, PPP1R11, CACFD1, RPL7A, BUB3, NAGK, CENPO, CCDC85C, ZSCAN2,
PPID, USP13, KRT75, CALD1, TUBGCP3, MBLAC1, NSMCE4A, HEBP1, CHD4, CDC123, HOXC11, EXOSC2, TROAP, AVEN, UQCC3, LBHD1, STIL, GTF2E2, ABHD10, ZSCAN29, ALDH3A2, TACO1, MED29, KIFC1, TBC1D25,
TEDC2, POLR3H, HDDC3, MED6, AAAS, ALAD, TIMM44, UBAP1, CSDC2, MEPCE, RTCB, RMND5B, CXCL14, ERLEC1, KCTD14, AP1M2, PRPSAP1, SF3B3, MRPL20, HSDL1, SH3D19, OIP5, SERPINH1, HEXIM1, E4F1,
CDK1, GRHPR, SMAP1, ASF1B, CCSER2, TCF19, PPP2R1B, C1orf53, RNF216, KIF3C, ACSL3, GDF11, TSEN54, SLC39A11, ARHGEF17, KLHDC2, ARMC7, DTD1, MKNK2, TMPO, GTSE1, EFNA3, RANGAP1, CLTA, RCC1L,
MAP2K5, TRIM56, PRKCZ, NANS, ALKBH3, CCDC107, ICMT, DKC1, CNOT11, BORCS5, AP3M1, CDKN2C, TSPAN5, WIPF1, CEBPG, ARID1A, VCP, STN1, NEDD9, PHKG2, NIPSNAP2, SOX4, DDX3X, NUP214, CPA4,
POLR3C, POLD4, TSPAN31, MED16, CASC3, FLYWCH2, C15orf61, SLPI, CMAS, GMPR2, CCDC9B, STX5, SOX12, NSMCE2, AP1G1, OTULIN, BMERB1, ATG3, CENPB, AXIN1, DOK1, HMBS, ARL4D, MPST, INTS7,
CCNQ, USP25, NPPC, MED14, SSNA1, REPIN1, DDX27, COX14, CSRNP2, ABLIM1, MRPS18B, SMAD6, MAP4, RDH11, DHX16, AP1M1, MRPL40, FAAP24, SLC1A4, C5orf24, BEX2, CACNB3, LAMTOR4, CXXC5, DDX18,
WBP1L, RFXANK, INPP5J, BAG2, FN3KRP, NAE1, KDM1A, TMED1, VPS45, MAPK1IP1L, UBQLN1, PRC1, INSIG2, RIPK1, PLEKHG2, MCM7, ZNHIT3, STAT2, TCF25, STEAP3, PRMT5, ATAD5, GRWD1, TSLIG3A, RPAIN,
WDR13, ACYP1, ZWILCH, DUS2, UBTF, LDLRAP1, WFS1, IDH3A, PAFAH1B3, TTC23, PRXL2B, ACTR5, PITPNB, STRBP, ZFP36L2, EPC1, ZFAND2B, MRPL17, CEP85, SRGAP2, EXOSC10, PPOX, SRSF6, SDF2L1, RAB24,
PEX2, AIMP2, RNF135, AK8, UTP11, POP7, MBD5, B9D2, GEMIN4, CLIP3, POLR2J, ANKHD1-EIF4EBP3, CLPTM1L, ABCF1, DDIT4, CDC25B, PIGV, GALE, ASCC1, DHPS, RFC4, RFC5, NDUFA9, CDC25C, NDC80,
VDAC2, IWS1, PREB, TBC1D31, MRPL38, SLTM, RANBP9, ANAPC5, KEAP1, STK11IP, PRR13, TUBB2A, FANCC, OSGEP, PPP1R13L, CENPA, FADS2, SLC35A4, RSAD1, BLVRA, HSP90AB1, METTL4, NUDT16, UBE2J1, MPHOSPH6,
ANP32A, NSD1, RNF115, TCF12, DENND5A, PLEKHG3, SS18L2, TOM1, DEK, RMP64, HPS4, WDR70, AP3D1, INO80C, IMMT, RBM4B, WSB1, NAA40, PNKD, ADSL, KLHDC4, TIMM23, CLDN4, ACTL6A, COPRS,
SLC29A2, MVK, CALCOCO2, IPO13, USP40, DHX40, EIF4EBP1, DNAJC5, NOP53, CCNA2, CHCHD5, RPUSD3, NAT10, ZC3H14, NT5C2, PRXL2C, PLCXD1, CNPY4, TXNL4B, POP5, CDR2L, CTNND1, LBX2, SIN3A, SPG21,
OCEL1, CREB1, PFDN4, GNPNAT1, CDK5RAP2, ILKAP, ZNF395, MOGAT2, IVD, ECI1, PIAS1, JOSD1, TOE1, DNM1L, PRKAG1, QTGAL, FAF1, PMM1, CCT7, MSH6, ECSIT, DMAP1, TBL3, ENDOV, PSMC5,
MORF4L1, EDN2, MTA3, C8orf82, PACSIN3, EEPD1, PIGX, MID1IP1, MAT2A, CLSPN, CLSTN3, FAM229B, DNMT1, PRPF4, KLHL36, PSPH, PRR5L, ARG2, NUP62, RAB6B, PTRH2, GLIPR2, SVBP, CAND1, CDIPT,
THYN1, GART, CHRAC1, ISG20L2, CSTF2, NRBP1, MAPKAPK2, L3MBTL2, FOXK2, ZMIZ1, SCAF1, DAB2, FDFT1, ALKBH7, RAB7B, TMEM41A, ACOT13, ARHGEF19, GTF3C5, DDRGK1, NDUFA8, TRRAP, KHK, ABHD16A, XRCC1,
DHX57, PBK, UBE2V2, PIK3C2A, CUL4A, COX19, KLHL12, ELP3, LCOR, MED11, DDX11, PRKD3, NEK2, PSME4, JMJD4, SEC14L1, ISG15, UBN1, RBM19, HDGFL2, ZNF106, LYPD1, DAG1, SETDB1, CNOT7,
PFN2, CEP78, MRPL45, RETREG2, INTS14, DPH7, WDR76, LRRC57, COPS5, SCO2, MCMBP, SLC35A5, TPR, NUP85, SPATA33, ACKR3, TGFBI, ARHGAP10, ATPAF2, TP73, CINP, DSN1, ATP5F1A, RABEP1, A1BG,
IRF3, IGSF9, MTFP1, ARHGAP11A, SCLT1, AP4M1, CIZ1, SRP54, CCHCR1, COMMD9, ZNF514, MAD2L2, TIA1, ALPK2, CLCC1, CLASP1, RAB43, NFATC3, BUB1, METTL21A, HNRNPA1, LAMTOR1, TMEM60, RBM5, PET117,
PCNT, MUS81, MYORG, TTC31, ST20-MTHFS, DHX38, RNF8, RPS27L, TP53BP2, RECQL4, COQ5, ARAF, GIPC1, PSMC3, RAB40C, GTF2IRD1, ACSF3, USP3, URGCP-MRPS24, SETD1A, ABCF3, ORMDL2, ANXA10, GSTT2, POLE,
XPO6, NLRX1, PTMA, RIMS3, LSM2, PDP2, RRP1B, NOL11, ZNF384, ACTR8, PINK1, MCM8, LSM14A, CDCA8, PKMYT1, MTMR4, UNC119, ANAPC7, COG4, WTAP, TSG101, TRIM6-TRIM34, BBS7, FBXO21, AURKAIP1,
TMEM39B, BCAS4, PTTG1, HMOX2, ZDHHC12, PATZ1, DRG2, NCBP1, CLOCK, PKIG, PTGES3, AMPH, GEMIN6, PNMA6A, HRCT1, SLC3A2, VRK3, GNL3, DNM2, TRIM32, CASP3, DCAF11, CNOT10, MUSK, RASSF4,
PLAA, SIX5, NUDC, BRD7, PIMREG, NFIB, IFNAR1, STARD8, BUD31, BRD3, CFDP1, MAF1, CMTM8, AP4B1, MDN1, ADGRG1, MTHFD1L, DNAJB2, SAYSD1, RBM12, HAUS7, DIS3L, HSPE1, SLC38A2, IMPA2,
PRPS2, ARHGEF7, ELOVL5, KIAA1671, DDAH2, GNA12, EXOSC3, ZNRF1, SLC6A8, NOL9, C8orf58, GLI2, USP22, ZBED5, NPR2, RITA1, GPS2, MPHOSPH9, TLN2, CREB3L4, DELE1, CDIP1, B4GALNT1, RBMS2, AKAP9,
CENPVL3, SLC25A15, TLE1, CRYBG2, SLC6A9, SDHA, LZTR1, TPMT, ALKBH2, BLOC1S6, FAM53C, DDB2, PDCD10, CTDSP2, ARRB2, SPEG, SDSL, SSC4D, CYB561A3, RXRB, BCAR1, SLC27A4, AIFM1, CCDC137, SENP2,
KCNMB4, SRD5A3, SFR1, MAST3, STX7, AP3B1, EARS2, ENTR1, CCDC71, CSNK1D, CNN1, NUDCD3, HGH1, ATXN7L3B, HR, GLRX, POLL, NPLOC4, AP5B1, PRAG1, RPF1, PRMT6, CYB561D2, PPP3CB, SEPHS2,
CATSPER1, ENTPD6, COA1, MAGEH1, SAC3D1, CHAC1, MT1X, CCDC25, VANGL1, SPATS2, EMG1, ZCCHC10, NISCH, MTHFD2, BMPR2, SIRPA, TRPC4AP, TBCC, HNRNPAB, RAB2B, NDUFB10, PSMB6, RING1, NFATC2IP, DCBLD2,
EDF1, UBC, NCF2, S100A4, TRIM47, CMSS1, RASGRF1, GPC4, NSF, METTL8, DVL2, FBXO44, RAB13, C8orf88, ABHD11, HSH2D, VPS72, ZDHHC6, PARP14, LEPROTL1, ZNF581, SNX12, SYTL1, KLHL42, PLEKHO1,
TRIM5, AARS2, DUSP3, PSD3, CHEK2, RGS10, COMMD2, ANO2, NXPE3, CEP57, NMT2, HEXD, ZNF280D, TFG, INTS4, FAM111A, UNC50, CSRP2, KIAA1217, PFAS, SAFB2, TIMP3, CDK11A, POLR2G, TRAPPC3,
SLC25A26, RHBDD3, TMEM223, CAMK4, SV2A, DHRS4L2, SLC7A6, KLC1, PSMB8, OGG1, SLC25A4, PSME3, MRTFB, PRPF38A, GPRASP2, SYS1, CCT5, CNPPD1, CCDC142, PCNA, ADH5, PTPN21, GPRIN1, CZIB, RAB11A,
HINT2, PITHD1, NADK2, ZNF695, NCAPH2, SERP1, CITED2, RNF31, LPIN2, CCDC24, GPN2, SMIM29, GNB1, SLC19A1, FTO, CKAP5, JKAMP, ATMIN, UBR7, FOXJ2, ELAC2, IDH3B, ZMYM3, SLC29A1, SHOC1,
ELP5, TXNDC11, NES, DYNC1I2, INPP4B, HOXC6, ITGB3BP, UBE2D1, AP1G2, IFT27, SIK3, DVL1, MTERF4, KIF20B, ARFGAP2, ACTR1A, PCNX4, CCNF, PHF23, HAX1, RTKN2, DHRSX, TRIM37, SAP130, PRRC2B,
SMOX, TMEM203, SNX7, PHF21A, LANCL1, BRD8, LZIC, MRPL35, WNT5A, DMAC2, HAGHL, SLC38A10, MLF2, RBFOX2, SNX8, TSEN34, TANGO2, DOLPP1, MED4, ADAR, MED25, PLK1, ERBB2, HUS1, JDP2,
NIT1, AK6, DCPS, CISD3, RELA, DENND4B, TTC1, VPS33A, CC2D1A, ASPM, WNK1, TAF12, CKS2, DRC4, SYNGR3, SARS2, SLC10A3, PIGM, CANT1, ITPKA, CNOT9, SMARCAD1, STK32C, UNC45A, TUBB4A,
AKIP1, CHAF1A, PXMP4, STAT1, POLR1B, TRIP12, NCAM1, ABCD3, NCOA1, ODF2, DNAJA3, DONSON, POLE2, LZTS2, HSD17B4, GPRC5A, AIFM2, HIF1AN, RPS19BP1, HEMK2, TOP1MT, ZNF487, MAF, ST6GALNAC5, PCGF3,
LACTB, HILPDA, PLCE1, PTBP1, ADORA1, WNT11, STAM2, IFRD1, CCT3, SLC39A13, PTPN18, CDAN1, TP53I11, S100PBP, DDX60L, NEURL1B, LCTL, TPST2, CUTC, CPSF3, DLL3, FOXRED1, PRKAR1B, ZSWIM7, KIF15,
PPA1, LRRN1, POLR2D, PIGBOS1, USP11, OGA, SMARCA5, JMJD7-PLA2G4B, ARFGAP3, TBCE, MYO10, ALG5, IDE, DDX17, MRPS25, SKA1, CDKAL1, UBXN1, LOC102724023, ARHGEF10, ZNF76, MRPL53, ZNF511, PPIL2, DDX54,
TUBA4A, PDE6D, C1orf216, FBH1, SERBP1, RBPJ, STMN1, SLC52A2, FKBP1B, PSMD8, SPTB, TIPRL, LPCAT4, LGALSL, LRRC42, NELFA, PDLIM7, ASF1A, CDK10, NUAK1, SETD6, FDPS, THEM4, CRLF3, OTULINL,
FAM217B, DNAJB1, RNF187, SLC30A5, GUCD1, BRI3BP, DPF2, ZNF33A, STX4, HOXA11, SMURF2, KIF9, TKT, RAPGEF2, MTAP, COL16A1, STAU2, FTSJ1, COMMD4, HEMK1, REEP4, NUP160, CCAR1, ZNF248, BLMH,
KAZN, DCTN2, BCL11B, STX18, NDFIP1, RAD51D, NOL12, TTC8, PIGU, PCYT1A, EMC9, IRS1, CENPE, COX11, PKN3, HMBOX1, DCUN1D4, CHKA, FBXO9, MAP3K6, CASP6, TNFSF9, SNRPB, MEN1, DTL,
LRRC37B, EDC4, DUSP12, PPCS, ANGEL2, ZBTB3, HTRA2, ALDH9A1, SDHAF2, RFX5, KLHL2, HMGN3, ZNF747, CDC45, PCYT2, MED20, KDM2B, E2F1, DIAPH1, GLCE, NUF2, MXD3, MRPL37, PCK2, VPS35L,
PRIM1, EXOG, SLC35E2B, TIMM8B, TYW2, TMEM205, SPATC1L, EIF2B3, SFXN5, DCAF16, LAMA5, OAT, RGS12, HSPA9, TANK, MAGEC1, SPACA9, KIAA2013, SLC7A6OS, SLC43A3, CBX3, DENND4C, SKA3, HSPB8, ENTPD4,
NEMP1, MPZL1, SPOUT1, PNPT1, NOB1, PBDC1, TANC2, EFTUD2, TRAPPC12, RHOF, PPP1R8, SHFL, EXOSC7, SDHAF3, FXR1, IFT46, TOP3A, PSMG2, CCSAP, FOSL2, MPP2, TFCP2, IFT38, RAB15, RUSC1,
DAND5, HDAC6, IL31RA, RAB2A, CNFN, DENND5B, CBX8, CARD10, BBS4, RTL10, MAML1, FANCE, SNX17, RBBP7, ABI3, TMEM268, IDI1, PHLPP1, MTUS1, UTP20, TARS2, UBE2D4, TUBD1, SELENOK, SRP72

Link: https://pubchem.ncbi.nlm.nih.gov/compound/644215
